# CRCGN012_HEPG2_24H:G09

Organism: Homo sapiens
Source: Harmonizome dataset Carcinogenome Chemical Perturbation Carcinogenicity Signatures
Set type: small molecule perturbation
Association: gene-small molecule perturbation associations by differential expression of gene following small molecule perturbation
Measurement: gene expression by L1000 assay

2-[(1,1,2,2-tetrachloroethyl)sulfanyl]-3a,4,7,7a-tetrahydro-1h-isoindole-1,3(2h)-dione 10.05 um perturbation at 24 h in HEPG2 (Carcinogenome)

Increased expression (39):
CDPF1, INPP1, TUBB6, KIFBP, SQOR, STIMATE, LRP10, PPARG, GNAI1, TIMP2, IER3, KDM5A, LCN2, SLC75A1, KLHL9, MICALL1, DNAJB2, ACOT9, FOSL1, INPP4B, POLG2, SNAP25, ASCC3, SHC1, NUDT9,
TEX10, TOMM34, GLRX, EGR1, POLD4, ARID4B, MNAT1, DFFA, ORMDL2, HCFC1R1, AGL, DSG2, MAP7D1, HAT1

Decreased expression (37):
CCNB2, ISOC1, IARS2, ZW10, TCERG1, TCTN1, FGFR4, SLC7A5, PLEKHJ1, CCDC86, HMGCR, USP6NL, CEBPA, UBE3C, KLHDC2, ANKRD10, PDHX, PRPF4, PHGDH, GDPD5, EIF5, LBR, LOC124907782, HMOX1, ARID5B,
VAV3, NAT10, SOAT2, PECR, TESK2, PYCR1, KLF1, TCEA2, HMGCS1, KIF18A, RRP12, AIRIM
